Organism: Mus musculus
Source: Enrichr library RNAseq Automatic GEO Signatures Mouse
Set type: genes differentially expressed between conditions of a GEO RNA-seq study

Up-regulated or higher (250):
Aagab, Abcc1, Abhd12b, Abhd17b, Abhd17c, Acadl, Add3, Agpat3, Agpat5, Amer2, Ammecr1, Amotl2, Ank, Ankdd1a, Ankfn1, Ano7, Apcdd1, App, Arhgap24, Arhgap27, Aspg, BC100451, Bend4, Bid, Brdt,
Ca13, Calcb, Ccdc112, Ccdc50, Ccl20, Ceacam19, Ces2f, Ces2g, Chn2, Chst12, Cimip2a, Clint1, Cln8, Coro1c, Cpm, Cry1, Csprs, Csrnp3, Ctnnbip1, Cul5, Dab1, Dag1, Dbi, Dgki, Dhcr7,
Doc2b, Dpysl3, Dram1, E2f2, E2f3, Eef1g, Efl1, Efnb1, Eif4g3, En2, Enah, Endou, Epgn, Ephb2, Ephx4, F3, Faah, Fam149a, Fam167a, Fam3b, Fam3c, Fancb, Fbn2, Fcgr3, Fdps,
Fhdc1, Fkbp1a, Fkbp9, Flrt1, Flrt2, Fn1, Fuca1, Fxyd6, Gcat, Ggh, Gjb6, Gm10382, Gm18599, Gpha2, Gpr37, Gstm6, Gtf2i, Hmgcs1, Hs3st6, Idi1, Ifngr2, Igf2bp2, Il13ra2, Il18r1, Il22ra1,
Impa2, Inhbb, Insc, Kcnip3, Kif26a, Krt1, Lamc1, Laptm4a, Ldah, Leo1, Leprotl1, Lrrc20, Lrrc32, Lss, Ly6e, Lzts1, Mab21l3, Macf1, Map6, Mboat2, Mdh2, Mettl16, Mfhas1, Micall2, Mospd2,
Mrgprb11-ps, Mrgprb2, Mrgprb3, Mrgprb9-ps, Msx2, Mt4, Muc15, Mvd, Mvk, Mybpc1, Nans, Ncstn, Nek7, Nin, Nipal4, Nkd2, Npas2, Npl, Npy4r, Nsdhl, Nudt4, Olfm2, Otulin, P3h4, Pak3,
Pcbd1, Pcdhgc3, Pdk3, Pgap4, Pglyrp4, Pik3r3, Pitpna, Pla2g3, Pla2g7, Pld3, Plekhg1, Plxdc2, Pmvk, Ppfibp1, Prag1, Proser2, Prr16, Psat1, Ptpa, Rab15, Rab28, Rab32, Rab38, Rab40b, Rasal2,
Rassf6, Rcn1, Rhoj, Rigi, Ripk2, Rnf149, Rorc, Rpl22l1, Rplp0, Rras2, Rtl6, S1pr3, Sars1, Sc5d, Scd2, Sec14l2, Sec23ip, Selenoi, Sema4g, Serpina4-ps1, Serpinb12, Serpinb13, Serpinb3b, Sgpp2, Sh3bp5,
Shroom3, Siglecf, Slc1a3, Slc22a15, Slc22a23, Slc25a1, Slc25a24, Slc27a6, Slc28a3, Slc38a4, Slc46a2, Slc6a19, Slc71a2, Slco2b1, Slurp2, Acat2, Sostdc1, Sox7, Spag1, Spon2, Sqle, Sqor, Steap4, Stk38l, Stk39,
Stox2, Stx19, Susd2, Tbc1d14, Tmem269, Tmem35a, Tnik, Tox2, Trank1, Trps1, Tspyl4, Ttk, Ttc9, Ttll7, Tuba1a, Ube2e2, Unc13d, Vangl1, Wdr47, Wnk1, Wnt10b, Xkrx, Xpnpep1, Zmynd15, Znrf1

Down-regulated or lower (250):
Sncg, Per3, Trim6, Mterf2, Cish, Gsdmc, Chml, Lama1, Tbc1d16, Lypd6, Ngfr, Pnpla5, Pde1b, Cyp2a5, Ivns1abp, Fetub, Mpc1, Ky, Adgrv1, Birc2, Dqx1, Helb, Mnmip1, Ptch1, Gria3,
Cnnm1, Slc16a2, Rec114, Anxa7, Aldh4a1, Angptl2, Cdc25b, Meis3, Bglap3, Rsad1, Htr1b, Bgn, BC026585, Dmd, Il6ra, Akr1c13, Itsn2, Prf1, Ikzf4, Entpd5, Aadacl4fm1, Arhgef16, Ip6k3, Cx3cl1, Hpgds,
Gm7897, Stag3, Cul9, Urah, Prss23, Cpt1c, Carns1, Slc41a1, Msantd2, Rnf114, Cd68, Cers5, Cntnap5a, Akap19, Gm5148, Lnx1, Prdx6, Phf21a, Trpm3, Elovl5, Bbs9, Eya2, Gtpbp2, Bst2, Hsd17b2,
Cracdl, Sectm1a, Spef1, Nadk, Egln3, Prss12, Bex1, Stk26, Mdga1, Nr1d1, Tns4, Cd59a, Frem3, Pitpnm2, Dennd5b, Cntn2, Arl4d, Ddr2, Prkce, Sord, Arid3b, Vmac, Akr1c18, Lrat, Cfap100,
Tspan4, Igsf9b, Steap3, Naaladl2, Nrg4, Magi3, Cyp2b10, Serpinb6d, Slc12a7, Ric3, Acad10, Mei4, Selenbp1, Samhd1, B4galnt4, Kctd4, Gm973, Plod2, Met, Cp, Zswim7, Ifitm6, Aadacl4fm4, Rbm4b, Tulp4,
Mtmr7, Lrrn3, Acsm1, Chmp4c, Cutal, Slc1a1, Inpp5e, Gbe1, Gstt1, Ephb1, Cenpb, Tshz3, Tll1, Slc49a3, Galm, Ccdc80, Mndal, AC109138.1, Meis1, Pfkfb3, Kcnh2, Gde1, Krt2, Nr3c2, Cyp17a1,
Sspn, Osbpl6, Cyp2f2, Enpp4, Map1lc3b, Tnrc6c, Nup210, Mmp2, Vit, Ablim2, Celf2, Bnip3, Nav2, Gadl1, Rpain, Sos2, Glud1, Gm13238, Ttc19, Pip4p1, Slc35f2, Rgs4, Oplah, Acot11, Ndrg3,
Hdac11, Acad11, Slc7a2, Tmem45a2, Cpxm1, Frem1, Nr1d2, Gpt, Dab2ip, Cyp2d22, Itpka, Enpp5, Igfbp4, Socs2, Cyp2s1, Ralgds, Cables1, Ethe1, Acot9, Asb14, Kbtbd11, Acacb, Agmo, Gstt2, Aldh1a7,
Iqgap2, Bbof1, Ermard, Tshz2, Smim24, Mcam, Arfgap3, Atp6v0e2, Wdsub1, Slc16a7, Map4k1, Ifi209, Pgrmc1, Reps2, Mycbpap, Ctla2a, Gpnmb, Gclc, Itga1, Cep126, Deptor, Muc1, Serpina3j, Apba1, Ifi203-ps,
Tenm4, Pcx, Csrp2, Crispld2, Traf5, Cux1, Borcs7, Ppip5k1, Igfbp5, Chl1, Mbp, Camkv, Slc43a1, Serpinb1c, Plekhg6, BC024139, Tmem266, Ifi203, Cldn12, Akr1c19, Amy1, Syk, Tap2, Galnt1, Rnasel

Gene set: Light Synchronise Clocks Autonomously GSE115104 1
Study: GSE115104
